# Lin28A Culturing Nscs Vm GSE77851 1

Organism: Mus musculus
Source: Enrichr library RNAseq Automatic GEO Signatures Mouse
Set type: genes differentially expressed between conditions of a GEO RNA-seq study

Up-regulated or higher (250):
1700001J11Rik, 9030624G23Rik, Abcd2, Adam19, Adora3, Ago2, Alox8, Angptl7, Ankrd23, Ankrd49, Arap3, Arhgap11a, Arid5b, Atp8b3, AU022252, Aurka, Aurkb, B230307C23Rik, B3gnt5, B3gnt7, Bach1, Baiap3, Baz2a, Bcat1, Bcl7a,
Birc5, Bub1b, Capn6, Ccdc117, Ccdc14, Ccnf, Ccr2, Cd300lf, Cd33, Cdc20, Cdc34, Cenpa, Cep120, Chd7, Clcn1, Clcn5, Clic3, Clmn, Coil, Crybg2, CT868723.1, Cxcl1, Cxcl10, Cyp4x1, Ddx19a,
Dennd1c, Dicer1, Dlgap5, Dlx6, Dpp3, Dusp16, Duxbl1, E2f5, E2f6, Efcab9, Eif4ebp2, Elf4, Eme1, Espl1, Etaa1, Etnk2, Etv3, Fbln1, Fcer2a, Fem1c, Fev, Fhip2b, Fign, Fli1, Fndc3a,
Fndc9, Fut2, G2e3, Gabre, Galnt2, Gapdh-ps16, Rgs16, Gm10052, Gm10171, Gm10479, GM10800, Gm11847, Gm11879, Gm13237, Gm13408, Gm14824, Gm15452, Gm15481, Gm20537, Gm20589, Gm21854, Gm2237, Gm2448, Gm2541, Gm3512,
Gm37102, Gm37559, Gm43064, Gm44524, Gm44922, Gm6473, Gm6594, Gm6863, Gm7420, Gm9027, Gpr156, Grb10, Gxylt1, H2ax, Hes7, Hif1an, Hmga2, Htr2b, Idi1-ps1, Ifi44, Igdcc3, Igf2, Igf2bp2, Inhba, Iqgap3,
Kcne4, Kcnh6, Kctd10, Kctd20, Kctd9, Kif14, Kif18b, Kif20a, Kif20b, Kif22, Kif4, Klf11, Krt90, Lbr, Lcor, Lin28a, Tgs1, Lmbr1l, Lpxn, Lrig3, Lrrn4cl, Lysmd3, Masp2, Med6, Nckap1l,
Necap1, Nhlrc3, Ninl, Nrk, Numbl, Nupr1, Nusap1, Nynrin, Or4f62, P2ry14, Pakap, Pald1, Pam16, Pappa, Parpbp, Pasd1, Pax3, Pbx2, Pctp, Pdzd9, Pias4, Pidd1, Piga, Plagl2, Plekhh1,
Plk1, Prdm2, Prrg3, Pttg1, Pwwp4a, Pxdn, Rab11fip4, Rabl3, Rag1, Rassf1, Rbm15, Rbm38, Rc3h1, Rhobtb1, Riok3, Rnf169, Rnf43, Rnf44, RP23-253I14.4, Rpl9-ps6, Rps13-ps1, Rps27rt, Rs1, Sack1g, Serpinb6b,
Serpine1, Sh3bp2, Sik1, Ska2, Slc12a7, Slc16a4, Slc25a2, Slc25a24, Slc45a3, Slc6a4, Slco1a6, Smcr8, Smg5, Smug1, Spag5, Spmap1, Srek1ip1, Stab1, Styx, Taf6, Tarbp2, Tbl1x, Tent5b, Tgfbr1, Tmem236,
Tmppe, Trim71, Ttll4, Tube1, Tusc2, Ube2c, Ube2s, Uhrf2, Upf2, Utrn, Wnk3, Ywhaq-ps3, Zbed3, Zbtb26, Zc3hav1l, Zcchc3, Zfp275, Zfp334, Zfp462, Zfp51, Zfp516, Zfp760, Zfp998, Zfyve26, Zkscan8

Down-regulated or lower (250):
Srebf1, Olfm2, Rtn1, Psd, Kcnq3, Rab17, Nkain2, Nab2, Kcnc4, Socs3, Zdhhc23, Catip, Pcdh7, Man1a, Fam228a, Dynlrb2, Tmc8, Gm37313, Snx9, Mrpl36, Mkx, Septin4, Slc39a11, Tex14, Col8a1,
Klre1, Npvf, Dlgap3, Hus1, Chst2, Duox1, Grin1, Cnn1, Ccnd1, Mblac2, Gpr4, Lrrn2, Reep5, Vamp5, Gria4, Sp140, Cabcoco1, Jakmip1, Ramp2, Zbtb32, Serpinc1, Gm9794, Pnp2, Iqch, Prame62,
Gfra4, Rhcg, Col11a1, Cckbr, Myh6, Camkmt, Tusc3, Il27ra, Tle6, Pdyn, Kcnb1, Gm27021, Cnih2, Flt4, C2, Ttll8, Rgsl1, Cftr, Ackr4, Nipa1, Snx32, Igfbp3, Nxph1, Dnase1l1, Etv5,
Mfsd2a, Scg3, Rspo3, Pex5l, Degs1, Gm21981, Tmem150a, Hic1, Eml6, Agap2, Them6, Adgrb3, Cela1, Pi15, Pp2d1, Adam12, Nt5e, Trim12c, Tmed2b, Nanp, Etv4, Slco1c1, Nppc, Ctnnbip1, B4galnt1,
Pcdhga9, Gimap8, Slc4a8, Il11ra2, Il21r, Pagr1a, Lrp11, Gstm7, Chpf, Sack1b, Hdhd3, S1pr3, Cfap221, Gpsm3, Ca3, Amy1, Garin5a, Slc5a7, Ccdc126, Adamtsl3, Gria1, Rab38, Hbegf, Nrxn2, Zxda,
Duoxa1, Gm14419, Xylt1, L3hypdh, Nwd1, Pwwp4b, Nacc2, Ppargc1b, Sh3bp5, Sypl2, Kirrel3, Lrfn2, Spata31f1c, Gabrg3, Septin9, Il3ra, Klf10, Fndc4, Ggt5, Tlcd4, Tfr2, Fgf1, Drc5, Adamts19, Snca,
Krcc1, Tmem190, Casq2, Fgl2, Nap1l3, Ccdc24, Pam16l, Rasl11a, Pdgfrl, Islr, Lrrtm3, Pcdha12, Galnt18, Dipk1a, Pdgfd, Lrrc10b, Gm12693, Rom1, Pdlim3, Cebpd, Clstn1, Slc9d1, Grm5, Tln2, Pcdha4,
Tekt4, Slco1a4, Xkrx, Nlgn3, Pcdhga8, Lin7b, Fkbp11, Nlrc3, Ggh, Septin5, Tmem97, Apbb1ip, Trnp1, Pcsk1, Fbln7, Rtn4rl2, Adh7, Pacrg, Apln, Ogn, Pwwp4c, Perm1, Wdr13, Spdef, Timp2,
H2bc12, Dnaaf1, Cbarp, Gclm, Alpk2, Armc5, Hes3, Timp4, Gm12481, Cxcl14, Ankrd34c, 9130213A22Rik, Pglyrp1, Ssc5d, Tdrd7, Plxdc1, Tlcd3a, Kcng1, St3gal5, Gm9869, GM45233, Pcdhac1, Csmd3, Elobl, Nmnat2,
Pcdh1, Pgk1-rs7, Slc26a10, Erap1, Bace2, Unc79, Dok2, Ids, Fam43b, Ddc, Pcdhga7, Mid1ip1, Chac2, Uchl4, Trmt112-ps2, Eif3j1, Trex1, St6gal2, Pld1, Cacng8, Hpse, Cdc42ep1, Ngef, Dnajc3, Crabp1

Study: GSE77851
